A549 RG108 100NM 24H
Homo sapiens, Enrichr library Sciplex Drug Perturbation Signatures 2025

Set type: genes differentially expressed after treatment with a drug or compound
Resource: https://jaspar.elixir.no/

Up-regulated or higher (500):
ALDH1A1, NRBP1, TRIM44, CRYBG3, IPO11, ROCK1, CHD8, TFRC, SLC7A5, DHTKD1, SFT2D2, MEF2A, HDAC4, GNS, CUEDC1, TMED10, GPAT3, PDE7B, ARL6IP1, CHEK1, RHOA, CLSPN, RPS23, CHN1, RAB8B,
TBCD, HPGD, YME1L1, NIPA1, KRT7, NRP1, NT5DC1, RBMS1, EDF1, PKN2, RPS11, FAT1, LRP8, CCT8, STIL, ZNHIT1, THRAP3, C2CD3, KIF21A, ERI3, HNRNPU, FRK, GALM, NME1, ADCY9,
ANLN, METRN, EPB41L4A, RRAS2, SMIM44, HACL2, PDE3A, MYOF, RPS21, TVP23B, RPL18, EP400, GAPDH, PRDX1, ATXN7L1, PALS2, ABCC2, MYCBP2, S100A6, NMT1, UBAP2, NEBL, FTH1, CENPK, TBC1D8,
ZZZ3, PTPN11, PHAX, RPL3, CCNI, IMMP2L, RPS2, PDE7A, LATS2, SRRM2, ALDH7A1, GLS2, ANKH, SLC45A4, ADNP, MORC4, VEZT, TOP2A, ATP6V0A2, SUMF2, ACLY, MYO18A, SLC12A2, APRT, PCNX4,
FLNA, AP2B1, TTI1, PYGB, CASTOR2, RAD51B, NBPF15, RPL7A, MRPL52, ZNF787, RNF167, SBF2, RPL14, MBNL1, HNRNPD, CSNK1A1, ABLIM1, GALNT14, PBX1, FTL, TMEM164, MEGF8, INTS1, CD151, NONO,
DHX9, HSPA5, EGLN1, UBTD2, FBXW2, DMXL2, MMAB, SLC7A1, CEP83, NOL9, ENO1, EGFR, TAGLN2, FBXO17, VKORC1L1, CCT7, UBE2D3, OCIAD1, PSMA1, TKT, TRIM16, GNPTAB, UHRF2, DTNB, TMCC1,
ITSN2, NCAPD2, RPL19, GPC6, POGZ, SLC9A2, IRF2BP2, VIM, DHX33, GXYLT1, NUP155, RBM41, COL5A2, POLDIP2, VGLL4, BTN3A3, PLEKHA5, MARCHF7, SLTM, TENT4B, TPI1, MICU3, AKR1C3, HACD2, LRP10,
STIP1, MYO10, KLHDC4, FMN1, ATAD2, HNRNPM, ITGB1, PLCB4, SDC1, NPM1, IQCB1, YWHAG, AKR1B10, BSG, SSU72, NUMA1, PCDHGA5, KIAA0319, SAMD8, TRIM24, HSP90B1, KIAA0232, OGA, VCP, ARID1A,
RPS3, BCL9L, SGO2, CMIP, CDR2, CAVIN1, MESD, YWHAB, STRA6, PKM, GDNF, ANP32A, GCLM, PDS5B, SMG7, SUMO1, SQLE, MGST1, CCT3, PCDH9, PDZD8, SCAP, TUBB, KMT2A, HECW1,
TPST1, PMEPA1, TAFA5, MTREX, NCKAP5, DENND4A, SPTAN1, STOML2, UBE2E3, GPC1, CNOT10, PHPT1, CENPE, NIN, KIDINS220, RBM42, TFAP2A, ALDH3A1, ITGB4, LRPAP1, ZC3H13, RRBP1, RASAL2, WASHC5, SLC1A5,
JAK1, TNS3, RPL10A, DIAPH1, CRADD, RANBP2, GNPDA1, KTN1, TIMP1, COBL, WDR26, OGFOD1, CLIP1, LOC112694756, BNIP2, RAB3B, CPEB2, MDN1, MYL6, SLC3A2, ITGAV, UBA3, SPTBN1, MAP4, SUN1,
RPL37A, WDHD1, MAP1B, SWAP70, ABCB9, USP34, ZFP36L1, RPLP2, CNKSR3, GALNT10, ST3GAL1, TPX2, STT3A, ZMYND8, AKAP10, RRN3, MCM6, FXN, PAFAH1B1, PDAP1, ATAD1, CYP4F3, LRPPRC, GUCY1A2, UBL4A,
GPX4, TMBIM6, MTR, KRT8, UBA52, MAVS, PFN1, CDIN1, MKI67, CDYL, PRC1, KARS1, EVA1C, G6PC3, SSR1, CD44, SCARB2, PPP3CA, PIGM, CAMKMT, PARD3, ATIC, DDTL, TMEM131, PSME3IP1,
OSBPL1A, PIGU, CTSC, ATRX, NPEPPS, DYNC1H1, RPS16, FZR1, PRKDC, FNBP1L, RAB31, RPLP0, AK8, KDM2A, CAPNS1, PA2G4, NDUFB9, HMGA1, DSC3, GNL3L, KRT18, PALS1, UBA1, CENPF, RNF121,
CAMK1D, R3HDM1, NTRK3, HDAC8, TCF7L2, STK39, IDH1, SRFBP1, PLCE1, PSMC4, EIF3H, EXT1, VPS72, KIRREL3, SNX24, FXR1, DIPK1A, SUPT16H, ZFHX3, KATNIP, A1CF, STAT1, DIDO1, GPHN, SH3RF2,
NIPBL, STRBP, TBC1D14, DCBLD2, GOLGA3, DYM, ERICH1, ATP11B, DNAJC7, TNPO3, IER5L, RAD18, MTA3, LMAN2, HNRNPA2B1, PPIB, LGR4, BRMS1L, DGKG, SYNJ2, PRKD2, ABTB3, MAP7, IGF1R, SSR4,
TASOR2, SNX6, ZNF407, RAB7A, ARHGAP18, POTEF, THADA, MACROH2A1, FANCI, ANXA4, EIF3I, BUD23, PRRC2C, PAPOLG, HSP90AA1, MAP1LC3B, PUF60, UBE2I, KIF20B, LYPLA1, NEO1, RASEF, PSPH, POLA1, VKORC1,
PRPF40A, SERPINA2, ZNF573, YAF2, USP24, TSPAN14, ATP5MC2, WDR20, CALR, MFHAS1, MCFD2, DNA2, CD320, FBXL2, SLIT3, XPO4, CORO1B, PUM2, ACACA, GCNT2, CBX3, MBOAT7, OGG1, ANXA2, ALDH3B1,
ZDHHC20, RNF149, MGAT5, ATAD2B, HNF1A, RPL31, NUCKS1, WDR62, PYGL, ILK, IQGAP1, IARS1, SCD, UIMC1, IQGAP2, HIBADH, MED13L, CD63, SNRPA, PTGES3, KMT5A, UBTF, GPX2, ZNF586, B4GALT5,
ACTR3, KRCC1, CD81, ARHGEF11, SFTPA2, CLDN2, TMEM223, PRR14L, ANXA11, S100A10, MON2, SGMS1, PLCH1, GYS1, SENP6, COMMD10, VPS4B, CPPED1, USP33, WWC1, BAZ1A, OLA1, AP3B1, KRT81, RPS7

Down-regulated or lower (499):
JPT1, MAML3, UBC, PCNX2, ACOT9, PTGR1, BAZ2A, PARD3B, TBC1D16, EVI5, TOM1L2, R3HCC1L, REV3L, AFAP1, MACROD2, FOXP1, MYO19, SIPA1L1, TCF12, FAM13A, CYRIB, DNAAF5, FILIP1, ETNK1, GEN1,
SCAI, JMJD1C, MISP, LRP1B, CAPN2, CACNA1D, PUDP, AKAP12, DNAJC13, IL1R1, TMEM97, PDE8B, IRS2, ABL2, PDE8A, ERC2, SIK3, RYK, VPS53, SEC24B, LITAF, RPTOR, LRRC28, FBXL18, LPGAT1,
RORA, PACS1, BICRAL, R3HDM2, SMG1, ESYT2, UBE2H, NRDC, NCKAP1, BABAM2, RPL27, ZBTB7A, RAD21, MYO1D, MDM2, IGF2BP1, OPHN1, TPM4, MUC5AC, TTC28, PPP4R1, NUP214, ATP1B3, ACER3, ATXN3,
ZBTB20, COG5, ELF3, PDXDC1, BICC1, TJP1, RGS17, RICTOR, PELI2, FGD6, CYSTM1, RREB1, EEF1D, ATP6AP1, FBXL20, FNDC3B, ALCAM, ZNF335, ADCY8, CPNE8, SNX14, SRGAP1, SYT1, NFAT5, CSGALNACT1,
COMT, RSBN1L, CYP24A1, ATG10, PPP6R2, PTPRG, LMCD1, PPP1R13B, SLC35F3, LRRFIP1, TRIO, CLU, MAPK6, ATE1, SUPT6H, KIAA0930, AGFG1, ERRFI1, DST, EEPD1, GPRC5A, SSH2, SANBR, TOP1, SAE1,
NT5C2, CARHSP1, EXOC4, SMC1A, EIF4G2, ARHGAP5, TNRC6B, DCAF6, FAM114A1, RBFOX3, PDE4B, FBXL7, CNKSR2, TPCN1, CCDC91, IQCJ-SCHIP1, VASP, DLGAP4, SLC25A21, PLEKHH2, THSD7A, DGKD, E2F3, ST7L, SUMO2,
ROCK2, WDFY2, CCNY, CDK12, AKT3, LPP, IGFBP4, SQSTM1, CUX1, RPS6, ARL15, TMC5, CDK17, BTBD9, HUWE1, FARSA, PALLD, THSD4, FAM168B, SLC39A11, KLF5, TMPRSS4, SEPTIN9, HPCAL1, GRAMD1A,
ARPC2, ZFAND3, SRPK2, NRCAM, HGD, BDP1, ZNRF3, ELMO1, FOSL1, CREBBP, TESC, KDM6A, RALGAPA1, PSIP1, PSMB7, PLPP1, NUAK1, GRB2, PACSIN2, CLTC, PGM2L1, ARID2, DPYSL2, KCNT2, COL4A4,
CORO2A, LIMD1, NEDD4L, LASP1, MRTFA, AGAP1, ITSN1, CTNNA1, ERC1, UTP14A, UBASH3B, GCNT3, PPFIA1, MPG, PAPSS2, ARID4B, MYO5A, MLLT3, PTPRS, BMPR1B, ITPR2, NOSTRIN, PTCD3, ABCC3, BRI3BP,
DIP2B, ABCC4, LMNA, DLGAP5, DMXL1, FAM219A, GMPS, RDH11, ADIPOR2, ANKFY1, RAB5A, RHPN2, CTSL, RAB3GAP2, UGGT1, MPRIP, RALGPS2, CEP95, DNPEP, PROS1, NRG1, WAC, ASH1L, LRP6, LNX1,
COP1, WDR41, DIAPH3, TM9SF2, TNFAIP8, CD55, CUL5, BIRC6, APP, RBBP8, CYB5B, GNE, DAPK1, HERC2, GPCPD1, TXNRD1, SLC38A2, RNF217, EFNA5, OXSR1, COL4A5, BLVRB, IGF2BP3, LARGE1, MLLT10,
SPACA6, FMNL2, DCAF7, CMTM4, STK32B, ADGRG6, AGR2, GRN, LUC7L3, CRTC3, MKLN1, ENTPD6, NUFIP2, NAP1L4, OSTM1, MUC5B, EIF2S3, PAPPA, PLXND1, TGIF1, ACAP2, UBE3C, CD109, SPAG9, GOLGA4,
MBD5, ANKRD17, PTPRM, EHBP1, LRRFIP2, SLC38A10, CEACAM6, HEATR5B, ZMAT4, PDLIM5, RPL7L1, PROSER3, TTC17, FCHSD2, DIP2C, BAZ2B, E2F6, KYNU, PLD3, WNK1, CALCOCO2, BPTF, RLF, ARB2A, FOXK1,
SLC23A1, RMDN3, EML2, NCOA1, ZFAT, GNB1, ENOSF1, PAK4, RPH3AL, ECHDC2, PABPC1, WSB1, PLD5, SUPT3H, ABCA3, RBM6, PRXL2A, CLIP2, STX16, BMPR1A, ITGB5, SCN8A, SLC7A11, APTX, HERC1,
TAF15, SCAF11, USP53, MACF1, SREBF2, GULP1, FRMD3, SESTD1, MLPH, AKAP13, GLIS3, GNAS, ZSWIM7, NTN4, TRAPPC9, EML4, IL13RA1, LRBA, ZNF451, SEC13, ZSWIM6, BRIP1, ARFGAP3, SNX9, NF1,
KANSL2, PDIA6, ESF1, NQO1, NDUFS5, GOLM1, FN1, UBAC2, GRAMD1B, BMPR2, SON, MPHOSPH8, SMAD3, SYNCRIP, FBXO34, ELL2, PLCB1, ANKRD26, EXOC6B, AARS1, TBL1X, PPP6R3, SHLD2, RC3H1, MAST4,
TUT4, CSNK2A2, TFCP2, SERINC5, ANO6, AFF4, BRWD3, SPTLC2, ABHD2, SHANK2, TASOR, UBA2, SNF8, PDE4D, FGA, C1RL, SCN9A, NR1D2, ARHGAP26, ATP11C, DPY19L1, POLK, AUTS2, ARL6IP5, GPRIN3,
MAP3K20, SMURF2, CTCF, SETD5, PLAUR, PLSCR4, HIP1, TTC7A, COPE, SFXN5, EIF1, PTPN12, NCOR2, CDK6, MUSK, DHRS3, RPL32, BAIAP2L1, SMOX, GATAD2B, YIPF5, BCAS3, DDX46, WWOX, RAP1GAP2,
TUT7, NSD3, CA12, PHC3, GPATCH8, WTAP, NRAS, C1GALT1, ABCC1, RNF169, PCBD2, QKI, ACIN1, FAF2, RAPH1, MYO1E, MSH3, DIS3L2, PICALM, RPAP2, RALY, YIPF4, FLVCR1, GSPT1, MIPOL1,
PHF20L1, GABRB3, AGPAT3, HIBCH, DNAH14, ACBD6, PHF21A, TLN1, GBE1, AKR1C1, TTC3, PTPRK, MIA2, APBB2, FAM107B, VPS54, FBXW4, SLMAP, PTK2, NFATC2IP, MRTFB, P4HA1, SLC39A14, ERBIN
